Gene list: A549 CEP-33779 1ΜM 24H
Species: Homo sapiens
Database: Enrichr library Sciplex Drug Perturbation Signatures 2025
Set type: genes differentially expressed after treatment with a drug or compound
Resource: https://jaspar.elixir.no/

Up-regulated or higher (497):
P4HB, ASPM, AP1S3, CALCOCO2, FADS2, RPS6KA3, PTGES2, CSE1L, ITGB1, PCSK7, RPL37A, AKR1C1, EBF1, HM13, PPFIA1, PFKFB3, TSEN2, ACTN4, AKR1B10, PREPL, ZBTB2, HSPH1, GNL2, RPL12, CDC50A,
UBE2G1, CMTM8, SON, RETREG3, SLTM, PARP6, ZC3HAV1, POLK, ADAM9, RNF10, HNRNPUL1, H4C3, PPIB, KPNB1, SSBP1, TAX1BP1, UBTF, LCLAT1, CCNT2, TSPAN4, RRM1, TROAP, ZDHHC9, PARD3, GRWD1,
ADD3, PRNP, ZNF236, SEC11A, ECE1, GANAB, ENO1, SRSF4, ANKS1B, POLR2L, NR2F2, DHX9, SMIM14, MCM10, TRNAU1AP, RBPJ, ZNF106, CENPF, SMARCA4, YWHAB, GINS1, HSPG2, RPL30, MRPL12, HIP1,
PKM, BRWD1, CALM1, ZNF638, ARPC2, VPS13B, CAMKK2, CACUL1, MAP4K4, CAMKMT, GLE1, ZNF169, GPX2, VCAN, DENND5A, PRKDC, BRI3BP, UBA52, GARRE1, NR2F6, CAPNS1, SMYD3, EDN1, NUP107, NUP93,
RPL38, LRP8, SLC7A5, SMG1, HSP90AA1, ARHGAP11B, MTA3, GPD2, GABRB3, MMS22L, NDE1, LGR4, PTPRJ, RTN4RL2, MAP2K1, ATP5MF, KRIT1, CLMN, MTDH, HADHA, UBR3, RUVBL2, INAVA, HNRNPR, RORA,
MARK3, QARS1, UBA2, PRRC2B, CEP76, TM4SF1, SCD, RACK1, PHF6, FAF2, SMURF1, COX7A2, WDR59, ZNF346, CUEDC1, DCDC1, ABCC2, CEP97, BTBD7, MGME1, TTLL10, PCDH9, SLC35F3, MAP7, ATP2A2,
ZNF407, LMCD1, BAG1, GLG1, FANCM, ABHD2, BSG, FBXO11, MSI2, SEC14L1, CCDC80, S100A6, BRIP1, PHGDH, SLC3A2, UQCRC1, SLC1A5, HNRNPF, MICAL3, RPL8, RPL27, SLC35E3, TMEM97, ATAD2, RPS17,
ALDH1A1, ARL6IP1, TFDP2, PTMA, PRDX1, ZFP36L1, TTC23, IMMT, LRIG1, WDPCP, ALDH3A1, RAP1B, DIP2B, CASP8, DTD1, P3H2, KRT8, DHCR7, FLAD1, CYTH3, ANKRD17, ARHGAP42, PSME4, SNRPD2, PFN1,
CELF1, TXN2, RNF38, FTH1, ELF3, IARS1, VASP, UBB, TGFBR3, TXNDC15, MUSK, CDC42BPB, SYCP2, ATL3, TCEA1, BCAS3, MUC5AC, GSTP1, RPS5, NCAPG2, ETV4, TMEM230, FBXW2, LMNB2, MRPS11,
RDH11, AATF, SLC38A1, NAA16, PLEKHA6, CLDN2, HNRNPAB, KIF18B, UQCR11, RPS27A, S100A10, HMOX2, COX8A, RBM3, CAMK1D, COX6A1, RPL10A, YME1L1, PCBD2, EIF5AL1, BASP1, FANCA, DHDDS, SLC7A11, SOX9,
SF3B1, ELMOD3, RPSA, SIPA1L3, APBB2, VPS72, STK38, GTF2H3, SEC16A, FOCAD, SIRT2, NQO1, RPS7, CST3, MICU2, KPNA6, NR4A1, HNRNPA2B1, MRPS34, RPLP2, ALDH3B1, RPL4, TUBB4B, XIAP, DLGAP3,
COQ10B, NOC2L, DOCK7, RHOC, VPS13A, ARHGAP1, BBX, TNPO3, HSPBP1, DZIP1, GGH, BRCA1, HSPA5, RPL3, WDFY3, CLASP2, GAPDH, GNPDA1, MYADM, CFAP44, ATXN7L1, CAMK2D, AKR1C3, INTS2, ATP5F1B,
CBX5, OFD1, POLDIP3, ANKRD30A, NFATC3, YEATS2, PTMS, SSRP1, RPL31, RNF130, MACROD2, HECTD1, UBL4A, CTSD, CREB1, STIM2, SERGEF, SELENOS, GCLM, RBMS1, KDELR1, CD81, ACACA, EIF1, STX18,
LRRFIP1, HSPD1, ZC3H13, KIAA0319L, IAH1, TRIM28, XPR1, LOC112694756, PRR12, CENPO, LMBR1, GNAQ, FAM234A, PDE8A, RPS4X, TSC2, FBXO17, ITFG1, RNF167, CHN1, TPI1, ZBTB38, ANAPC16, PSMB3, PRDX4,
SRSF7, HPCAL1, RPS3, ACLY, STAT1, FMN1, SLC12A2, RPL23A, CRY1, HUWE1, CEBPZ, ELOF1, SHCBP1, MRPL13, RPL23, LRP10, CALR, DYNLL1, TLE1, CLPTM1, GCLC, RNF213, KLHL8, CALM2, PLP2,
ANXA2, DIS3, SCD5, BCAS1, HCFC1, BAZ2B, LIN9, NUCB1, PLAAT3, NRF1, EIF4G1, SCARA3, PLEC, NIPBL, ATRAID, MTPAP, MAGT1, DENND5B, ADH5, SPTBN1, MED13L, RNF103-CHMP3, ARHGAP35, MAP2K5, KIF2A,
SH3PXD2B, MBNL1, NUDT19, RTN4, WWOX, FTL, AKR1C2, RPS29, SMG6, FBL, ATP2B1, MARCHF7, CD63, EP400, SELENOF, MLLT10, RPLP1, IPO11, FLNB, MGST1, HACD3, TOPBP1, MDN1, RBL1, CKAP5,
TXNDC12, AGR2, CD151, BUD23, BLVRB, RCC1, COL5A2, NUDT5, FGFR4, AHNAK2, PSMD2, CUL3, LGALS3BP, TUBB, NSMCE2, PTCD3, UBR5, NCAPD2, SFXN1, RPS12, TMBIM6, CCDC150, CYP4F3, CPNE3, SMIM44,
RARS1, IPO9, WDR82, PLOD1, PUM3, ZFR, NSUN6, RHOT1, NDC1, MIA3, TAF3, PSMA5, STIL, U2SURP, MATN2, STK32B, PPP2R5E, EIF5B, PTEN, XPO4, CCSER2, SYNGR2, ARPC3, NAP1L1, CSNK1A1,
SNRPA, PPP6R3, CORO1B, KRT81, STT3B, AHNAK, KATNIP, TTC19, NETO2, RPS9, ARF3, PRR11, PDIA4, TFRC, HSP90B1, SPSB1, CHD6, MAP3K14, ZNF146, TPX2, COPB1, MCM4

Down-regulated or lower (499):
CACNG8, PTPN12, DNAH14, RAB11FIP3, KCNT2, PDE10A, ALCAM, SLC27A2, BDP1, ARID1B, GDNF, PDE3A, SKIC3, SEL1L3, MYCBP2, PICALM, NAA50, COA1, CSTPP1, HIPK2, PAWR, ZNF251, ANKIB1, ARHGAP29, PARD3B,
USP36, EIF4A1, GOSR1, PRPF8, KDM2A, ERC2, MORF4L1, SETD2, IER5L, LARP1B, TRAM1, NCOA3, SLC23A1, DNAJC1, RABEP1, APPBP2, SMAD3, DIPK1A, FMNL2, MAP2K4, CYRIB, EVA1C, ZNF254, ABCC4, LPGAT1,
ZBTB20, CP, USP25, IGF2BP3, NCKAP5, CRTC3, KIAA1549, GPATCH2, AOPEP, DHX32, AP4E1, RIN2, TENT2, DEK, OPHN1, PTBP2, COL4A5, IDH2, LRCH1, ZNF704, UBXN4, AHI1, PCED1B, FAM107B, MAP3K20,
LAMB1, ANK3, TLK1, RPL19, CNTNAP3B, FBXL17, CCAR1, DYNC1H1, SH3RF1, LDLR, TALDO1, NTRK3, SETD5, PLA2G4A, CTSB, FILIP1, SENP6, NEK1, TJP1, SQSTM1, ST6GAL2, TNRC6B, KLHL23, LARP4B, DENND4A,
EML4, SULF2, PTK2, WRN, TXLNG, MEF2A, SIRT1, UBAP2, ARID4B, STAT5B, NTN4, WDR35, UEVLD, TTC28, DAPK1, TPM4, AFF1, RPS13, GPRIN3, CCDC91, GPCPD1, KDM7A, SNX9, ARL15, RICTOR,
CAPZB, DDX46, ANXA4, GRAMD1A, ASPH, PAQR5, ANXA3, CUX1, ZSWIM6, PSD3, LIMD1, ARHGAP26, MMAB, TRAP1, DGKD, PARN, CDR2, ABL2, PPHLN1, NR1D2, THADA, AAK1, ZC3H12C, CERS6, BCL2L1,
RBM6, FN1, ARF4, CPNE4, BMPR1B, MAPK8, BRAF, GCNT2, MVP, CNOT10, RSRC1, CEACAM6, VPS53, CHLSN, OLA1, SHC1, UBASH3B, FOXK2, MYLK, ASCC3, DOCK5, NSD3, USP34, RPL28, SMC3,
TAOK1, CLIP2, TMC5, FYCO1, SHANK2, RBM39, ARID2, NSD2, ZFX, HSPA4, CBFA2T2, CCND1, BIRC6, PCNX2, AP3B1, NUCKS1, HIF1A, DCBLD2, CUL4A, EHBP1, PTGR1, TBX18, CRYBG3, ABHD12, AGO3,
PDLIM5, ARMC9, MACF1, HNRNPC, TGFBI, SYMPK, LATS2, RHOF, MKLN1, AGTPBP1, CALU, OGFOD3, TKT, PRRC2C, THRB, HIBCH, RPL7A, KLHL5, CFAP36, UBE3A, MTUS1, CSNK1G2, BMPR1A, CNKSR3, FGD6,
NAP1L4, MYO1E, ZC3HC1, RBFOX3, FLVCR1, TFPI, RAD51B, RFWD3, PBX1, PTPN2, CHD8, CPNE8, DIDO1, ANXA11, CTBP2, QTRT2, ADNP2, NIPSNAP2, SLC20A2, YWHAZ, MUC5B, FAF1, IST1, ARHGAP5, GPRC5A,
RNF217, ZNF652, FNDC3B, MPHOSPH9, IPO7, PTPRS, GSK3B, MLLT3, MAP1B, NCOR1, RGS20, LUC7L3, WWTR1, FBXW8, KIF5B, SUPT6H, TMEM120B, DNM1, GNS, TAF1B, MFSD8, UBE2H, ARIH2, LNX1, SRPK2,
TRA2A, CMSS1, MPG, MAPKAP1, EIF4G3, NCOA1, THSD4, KMT5B, PAPSS2, RHPN2, NUFIP2, B4GALT1, BMPR2, ALPK2, DIAPH3, RAB5A, CREBBP, ST3GAL2, COMMD1, NUMB, CPEB4, REV3L, PCDHB16, JUP, SPPL2A,
ARHGEF28, LURAP1L, ADNP, AGFG1, SPIDR, ANKRD44, NCOA6, NRIP1, IL18, EYA4, RMP64, TGIF1, RBPMS, RAB35, HNRNPLL, RAI14, SETBP1, NRG1, MCU, CSRP1, CNOT4, ZMYND8, NUDCD3, NBDY, PON2,
AKAP9, PATJ, FANCC, CDC27, RPN2, IQGAP2, OGA, BOD1L1, UTRN, SLC25A21, LGALS12, SERINC5, SLC22A3, ENTPD6, KCMF1, AKAP12, KANSL1, SEC23A, ABCC1, PPP4R3B, ATP1B1, TP53I3, CASP8AP2, CCDC57, TNS4,
CCNT1, ZMYM2, DSCAML1, NR6A1, ZFAND6, EFNA5, PACS1, ERGIC1, STK24, DNAJC7, VMP1, PTBP3, DOCK1, MIPOL1, RAB3GAP2, PIK3C2B, PTBP1, TCF25, ITGA3, RNF13, PTPN3, MAN1A2, PDE4D, ZNF281, KRT18,
NRP1, SEPTIN6, RBM33, ARFGEF2, R3HDM1, MSL2, PDGFD, SLC35F5, NRDC, PDE1C, RAPH1, FRS2, LEO1, PRR14L, RALY, TC2N, UBN1, FNBP1, SNX29, UNC13B, PTPRG, IQCK, KIAA1217, MPP3, CDC42BPA,
ABCC3, PTPRM, ELF2, UBE2E2, TP53BP1, RAB6A, LSM14A, SPATS2, SPG11, MYO6, RPL13A, IQCB1, CADM2, PHF21A, USP53, SVIL, SERPINE1, PYGO1, NMT1, CSGALNACT1, TAPBP, LRCH3, SMAD2, WWC1, RSPO3,
PITPNC1, PDZD8, ZNF148, NINL, GPATCH8, GTF2IRD1, FHIT, UBE2D2, MPRIP, FBXO16, CAB39, ASH1L, ASCC1, PPP3CA, GOLGB1, NCOA7, RPL37, NFAT5, DHRS3, SFTPA2, MAML3, PTPRA, SPPL3, KIF13A, ITGB5,
FAM222B, TCP11L1, TMEM65, INO80, LMNA, SSH2, DGKH, PCNX1, CS, KYNU, NT5C2, LONRF2, EGFR, PAN3, HKDC1, CDK13, TM9SF3, MYO9A, HERC4, TANC2, TAF15, ARL4C, ANAPC11, ACBD6, APP,
XPO1, CFLAR, UBR4, KLF5, NCOR2, AKAP13, FOXP1, ETFA, DIP2C, SLC25A37, JMJD1C, CPLANE1, SLC16A4, NSD1, CDK12, GSE1, TRIO, PMEPA1, PAPPA, KAT6A, SUMF1, LITAF, TXNRD1, BTG1
